Organism: Homo sapiens
Source: Harmonizome dataset Tahoe Therapeutics Tahoe 100M Perturbation Atlas
Set type: drug perturbation
Association: gene-drug perturbation associations by differential expression of gene following drug perturbation
Measurement: gene expression by RNA-seq

Increased expression (100):
- MEST (mesoderm specific transcript)
- VEGFA (vascular endothelial growth factor A)
- GSE1 (Gse1 coiled-coil protein)
- SFPQ (splicing factor proline and glutamine rich)
- EEF2 (eukaryotic translation elongation factor 2)
- FLNA (filamin A)
- HNRNPA2B1 (heterogeneous nuclear ribonucleoprotein A2/B1)
- IGF2 (insulin like growth factor 2)
- SPTBN1 (spectrin beta, non-erythrocytic 1)
- BAZ1B (bromodomain adjacent to zinc finger domain 1B)
- DST (dystonin)
- ERBIN (erbb2 interacting protein)
- HOXA3 (homeobox A3)
- RAD23B (RAD23 nucleotide excision repair protein B)
- DNAJA1 (DnaJ heat shock protein family (Hsp40) member A1)
- NCKAP1 (NCK associated protein 1)
- SPTAN1 (spectrin alpha, non-erythrocytic 1)
- PIK3R3 (phosphoinositide-3-kinase regulatory subunit 3)
- DSCAM (DS cell adhesion molecule)
- NAV2 (neuron navigator 2)
- KDM6A (lysine demethylase 6A)
- BOC (BOC cell adhesion associated, oncogene regulated)
- CDK5RAP2 (CDK5 regulatory subunit associated protein 2)
- EIF4G1 (eukaryotic translation initiation factor 4 gamma 1)
- USP3 (ubiquitin specific peptidase 3)
- KCNE4 (potassium voltage-gated channel subfamily E regulatory subunit 4)
- FTH1 (ferritin heavy chain 1)
- CKAP2 (cytoskeleton associated protein 2)
- PPME1 (protein phosphatase methylesterase 1)
- PELI1 (pellino E3 ubiquitin protein ligase 1)
- ZNF516 (zinc finger protein 516)
- DIDO1 (death inducer-obliterator 1)
- CUBN (cubilin)
- INTS6 (integrator complex subunit 6)
- BLTP1 (bridge-like lipid transfer protein family member 1)
- TAF1 (TATA-box binding protein associated factor 1)
- NFKBIA (NFKB inhibitor alpha)
- SLC2A13 (solute carrier family 2 member 13)
- RNPS1 (RNA binding protein with serine rich domain 1)
- SMC1A (structural maintenance of chromosomes 1A)
- EEF1A1 (eukaryotic translation elongation factor 1 alpha 1)
- ANP32E (acidic nuclear phosphoprotein 32 family member E)
- EPC2 (enhancer of polycomb 2)
- EIF5 (eukaryotic translation initiation factor 5)
- HNRNPDL (heterogeneous nuclear ribonucleoprotein D like)
- CPAP (centrosome assembly and centriole elongation protein)
- PTK2 (protein tyrosine kinase 2)
- SCAF4 (SR-related CTD associated factor 4)
- GPATCH2L (G-patch domain containing 2 like)
- ATF7IP (activating transcription factor 7 interacting protein)
- CKAP5 (cytoskeleton associated protein 5)
- CPSF6 (cleavage and polyadenylation specific factor 6)
- RANBP2 (RAN binding protein 2)
- NFKBIZ (NFKB inhibitor zeta)
- MARK3 (microtubule affinity regulating kinase 3)
- PLEKHH1 (pleckstrin homology, MyTH4 and FERM domain containing H1)
- ANKS1A (ankyrin repeat and sterile alpha motif domain containing 1A)
- UGCG (UDP-glucose ceramide glucosyltransferase)
- KDM6B (lysine demethylase 6B)
- LUZP1 (leucine zipper protein 1)
- PARP14 (poly(ADP-ribose) polymerase family member 14)
- CRIM1 (cysteine rich transmembrane BMP regulator 1)
- ECT2 (epithelial cell transforming 2)
- SEPTIN2 (septin 2)
- PHF8 (PHD finger protein 8)
- CEP350 (centrosomal protein 350)
- RAD51B (RAD51 paralog B)
- MACF1 (microtubule actin crosslinking factor 1)
- FANCI (FA complementation group I)
- PPP1R12A (protein phosphatase 1 regulatory subunit 12A)
- SEC24A (SEC24 homolog A, COPII component)
- SUPT5H (SPT5 homolog, DSIF elongation factor subunit)
- FUT8 (fucosyltransferase 8)
- HIVEP2 (HIVEP zinc finger 2)
- VIRMA (vir like m6A methyltransferase associated)
- CABIN1 (calcineurin binding protein 1)
- CCDC14 (coiled-coil domain containing 14)
- MYO19 (myosin XIX)
- MB21D2 (Mab-21 domain containing 2)
- AFDN (afadin, adherens junction formation factor)
- SIPA1L1 (signal induced proliferation associated 1 like 1)
- WDFY3 (WD repeat and FYVE domain containing 3)
- UAP1 (UDP-N-acetylglucosamine pyrophosphorylase 1)
- LRBA (LPS responsive beige-like anchor protein)
- MARCHF7 (membrane associated ring-CH-type finger 7)
- TBC1D9B (TBC1 domain family member 9B)
- ABTB2 (ankyrin repeat and BTB domain containing 2)
- STAT1 (signal transducer and activator of transcription 1)
- SPATA6 (spermatogenesis associated 6)
- IRF1 (interferon regulatory factor 1)
- DNAJB6 (DnaJ heat shock protein family (Hsp40) member B6)
- ESCO1 (establishment of sister chromatid cohesion N-acetyltransferase 1)
- LMNB1 (lamin B1)
- CNOT6L (CCR4-NOT transcription complex subunit 6 like)
- DBN1 (drebrin 1)
- RELB (RELB proto-oncogene, NF-kB subunit)
- TM9SF3 (transmembrane 9 superfamily member 3)
- CARMIL1 (capping protein regulator and myosin 1 linker 1)
- KIAA1549 (KIAA1549)
- PAPOLA (poly(A) polymerase alpha)

Decreased expression (100):
- VIM (vimentin)
- PRKG1 (protein kinase cGMP-dependent 1)
- GAPDH (glyceraldehyde-3-phosphate dehydrogenase)
- CADM2 (cell adhesion molecule 2)
- MGP (matrix Gla protein)
- PTMA (prothymosin alpha)
- B3GALT1 (beta-1,3-galactosyltransferase 1)
- PEG10 (paternally expressed 10)
- RPS6 (ribosomal protein S6)
- PDE4D (phosphodiesterase 4D)
- RPS8 (ribosomal protein S8)
- ACTG1 (actin gamma 1)
- RPLP1 (ribosomal protein lateral stalk subunit P1)
- RPS24 (ribosomal protein S24)
- TMSB10 (thymosin beta 10)
- SCD (stearoyl-CoA desaturase)
- NFIB (nuclear factor I B)
- RACK1 (receptor for activated C kinase 1)
- RPL34 (ribosomal protein L34)
- SOX4 (SRY-box transcription factor 4)
- RPS23 (ribosomal protein S23)
- COL1A2 (collagen type I alpha 2 chain)
- RPS12 (ribosomal protein S12)
- RPL23 (ribosomal protein L23)
- RPL26 (ribosomal protein L26)
- ENO1 (enolase 1)
- IMMP2L (inner mitochondrial membrane peptidase subunit 2)
- MT2A (metallothionein 2A)
- RPL35A (ribosomal protein L35a)
- RPS19 (ribosomal protein S19)
- RPL12 (ribosomal protein L12)
- CANX (calnexin)
- TPT1 (tumor protein, translationally-controlled 1)
- HMGA2 (high mobility group AT-hook 2)
- RPLP2 (ribosomal protein lateral stalk subunit P2)
- PABPC1 (poly(A) binding protein cytoplasmic 1)
- WSB1 (WD repeat and SOCS box containing 1)
- RPS27A (ribosomal protein S27a)
- GBE1 (1,4-alpha-glucan branching enzyme 1)
- RPL37 (ribosomal protein L37)
- RPL19 (ribosomal protein L19)
- RPS13 (ribosomal protein S13)
- RPL31 (ribosomal protein L31)
- RPL37A (ribosomal protein L37a)
- RPS3 (ribosomal protein S3)
- RPS11 (ribosomal protein S11)
- GOLGA4 (golgin A4)
- TPK1 (thiamin pyrophosphokinase 1)
- RBPJ (recombination signal binding protein for immunoglobulin kappa J region)
- LDHA (lactate dehydrogenase A)
- QKI (QKI, KH domain containing RNA binding)
- RPLP0 (ribosomal protein lateral stalk subunit P0)
- ZNF292 (zinc finger protein 292)
- RPS25 (ribosomal protein S25)
- RPS14 (ribosomal protein S14)
- IER3 (immediate early response 3)
- S100A9 (S100 calcium binding protein A9)
- HSP90AA1 (heat shock protein 90 alpha family class A member 1)
- RPL11 (ribosomal protein L11)
- PDGFC (platelet derived growth factor C)
- RPS21 (ribosomal protein S21)
- RPL32 (ribosomal protein L32)
- NAP1L1 (nucleosome assembly protein 1 like 1)
- RPL30 (ribosomal protein L30)
- FTL (ferritin light chain)
- TEAD1 (TEA domain transcription factor 1)
- BNIP3 (BCL2 interacting protein 3)
- RPS5 (ribosomal protein S5)
- IGF2R (insulin like growth factor 2 receptor)
- RPS16 (ribosomal protein S16)
- PGK1 (phosphoglycerate kinase 1)
- NPM1 (nucleophosmin 1)
- CALD1 (caldesmon 1)
- HSPA5 (heat shock protein family A (Hsp70) member 5)
- HSP90B1 (heat shock protein 90 beta family member 1)
- RPL7A (ribosomal protein L7a)
- RPL8 (ribosomal protein L8)
- TUBB (tubulin beta class I)
- JMJD1C (jumonji domain containing 1C)
- ARL6IP1 (ARL6 interacting reticulophagy regulator 1)
- TPI1 (triosephosphate isomerase 1)
- MMP16 (matrix metallopeptidase 16)
- TBCA (tubulin folding cofactor A)
- RPL36 (ribosomal protein L36)
- RAB7A (RAB7A, member RAS oncogene family)
- FOXC1 (forkhead box C1)
- RPL10A (ribosomal protein L10a)
- TSHZ2 (teashirt zinc finger homeobox 2)
- RPS17 (ribosomal protein S17)
- TET1 (tet methylcytosine dioxygenase 1)
- RPL7 (ribosomal protein L7)
- RPS10 (ribosomal protein S10)
- APBB2 (amyloid beta precursor protein binding family B member 2)
- ARID4B (AT-rich interaction domain 4B)
- P4HA1 (prolyl 4-hydroxylase subunit alpha 1)
- NIPBL (NIPBL cohesin loading factor)
- NFIA (nuclear factor I A)
- MEIS2 (Meis homeobox 2)
- CBX3 (chromobox 3)
- MTHFD1L (methylenetetrahydrofolate dehydrogenase (NADP+ dependent) 1 like)

Gene list: Sodium Salicylate_AN3 CA
Sodium Salicylate perturbation in AN3 CA cell line (Tahoe Therapeutics)
